Gene list: CPC012 VCAP 24H-BRD-A10330754-10.0
Species: Homo sapiens
Database: Enrichr library LINCS L1000 Chem Pert
Set type: genes differentially expressed after treatment with a drug or compound
Resource: https://clue.io/

Up-regulated or higher (19):
- ACTL8 (actin like 8)
- ADGRB1 (adhesion G protein-coupled receptor B1)
- ADGRB3 (adhesion G protein-coupled receptor B3)
- ADGRE5 (adhesion G protein-coupled receptor E5)
- AOAH (acyloxyacyl hydrolase)
- ATIC (5-aminoimidazole-4-carboxamide ribonucleotide formyltransferase/IMP cyclohydrolase)
- ATP6V0C (ATPase H+ transporting V0 subunit c)
- ATP9A (ATPase phospholipid transporting 9A)
- ATXN7L1 (ataxin 7 like 1)
- BAHD1 (bromo adjacent homology domain containing 1)
- BZW1 (basic leucine zipper and W2 domains 1)
- CNOT6 (CCR4-NOT transcription complex subunit 6)
- CRYGA (crystallin gamma A)
- CRYZ (crystallin zeta)
- DUSP14 (dual specificity phosphatase 14)
- EAF2 (ELL associated factor 2)
- PLS1 (plastin 1)
- PPP1R17 (protein phosphatase 1 regulatory subunit 17)
- PSMB10 (proteasome 20S subunit beta 10)

Down-regulated or lower (8):
- BTD (biotinidase)
- CDC14B (cell division cycle 14B)
- CPNE6 (copine 6)
- ENPP1 (ectonucleotide pyrophosphatase/phosphodiesterase 1)
- HTR5A (5-hydroxytryptamine receptor 5A)
- KDM4A (lysine demethylase 4A)
- PRKCI (protein kinase C iota)
- SMC3 (structural maintenance of chromosomes 3)
